MELK
Homo sapiens, Harmonizome dataset CM4AI KOLF21J CRISPRi Gene Perturbation Atlas

maternal embryonic leucine zipper kinase.  (NCBI Entrez Gene Database, 9833)

Set type: gene perturbation
Association: gene-gene perturbation associations by differential expression of gene A following perturbation of gene B
Measurement: gene expression by RNA-seq

Increased expression (247):
TLE6, MAP3K7CL, SCG2, RXFP1, OR52A5, NANOS3, TMEM176B, TXNDC8, PGAM2, UGT1A8, DCAF4L1, GFRA3, PARP3, CLEC12A, RNF17, GGT5, GGT1, PCDHA7, FOXD1, COX7A1, OR2A25, FAM3D, SYCP2, SRL, FER1L6,
SIX6, RIMBP2, CCNB3, SH2D7, TDRD9, ZSCAN21, UBA7, CIC, OR6A2, CX3CR1, LRRIQ1, NPIPA2, PTK6, JCHAIN, TSHZ1, TNFRSF4, ECHDC1, TRPV5, CSTL1, XCL1, SCNN1G, ASPA, TAS2R1, PBOV1, GFI1,
C11orf87, BIRC3, PTGFR, THRSP, VCX, LGALS7B, SPATA31G1, ST6GALNAC1, GPR33, MYH6, RHCG, RD3, FOXN4, TAF9B, TRIM31, TEDDM1, BDKRB2, MYEOV, GBP3, PHF24, CFAP65, SPMIP11, CHLSN, SPEGNB, LRRC8C-DT,
LINC02560, SPAAR, IQCN, GARIN1A, CPLANE2, RTL5, CALHM5, MYPN, SPATA22, FAM228A, SH3TC2, MIA, TLR8, IL6, OR9H1, CXCL14, UROC1, C10orf67, C3orf80, AXDND1, IL31RA, C1QTNF9, C1QTNF7, NPFF, DYNLRB1,
TAF13, SYT15, LTF, LTB, TMEM119, PLEK2, PABPC1L2A, FGFBP2, XRN1, CCR3, CLIP4, ASGR2, C9orf57, RAD51AP2, AQP3, DEFB107B, CTAGE1, NOX1, HOGA1, GOLGA6C, POLR3G, HKDC1, CPA2, SNX31, CLDN34,
EXTL1, TBC1D28, KMO, ACSM4, ANKRD62, PLA2G4D, NBPF8, CPZ, HGFAC, APOB, NACA2, CT55, APBB1IP, VWA3B, GPR61, OR4D1, TCAP, MYADML2, GPR146, DNPH1, CCDC70, SYT5, GALNTL5, CFP, ART1,
INSM1, NT5C1B, DHH, SCARF1, COL6A5, TEX12, FAM168B, ZNF843, CWH43, ITGA10, LY96, ZC3H12D, NR5A1, NTSR2, ACKR1, FGF7, AHSG, TAS2R42, PPP1R3C, SGCA, TGM6, LY6G5C, SPAG8, CIB4, SERPINC1,
ZNF648, SEL1L2, ERAP2, HIGD1B, FAM9B, R3HDML, AMPD1, DBH, IRX1, BIN2, NWD2, NUTM2A, CYP4B1, CHRM1, SCN3A, NR2E1, ITPKA, TRPM5, PLGLB1, KCNU1, DAND5, TRPM1, RTN4RL1, ZC4H2, GSTT2,
MAPK8IP2, OXA1L, SMARCE1, CARHSP1, MAP3K1, C17orf114, IL23A, FAM43A, STX4, RASGRP1, INPP5B, LENG8, PTPRS, MANBAL, RBMS1, CD22, PHKG2, TMUB1, RPL15, TMTC3, SREBF2, EHMT2, CAPZB, CRACR2B, KARS1,
SMARCAD1, ZBTB35, EZH1, CCNL1, SLC35A4, RTL6, STIL, LRRFIP1, SPICP3, CENPA, TCEAL7, GPR137C, UBE2F, KIF5A, AGPAT1, RABGEF1, GIN1, RNF141, RRP9, OPA1, YPEL1, EXOC7

Decreased expression (102):
SMIM45, ATXN2L, NME7, UCP3, PTGES3L, ADAD2, LYNX1, PRODH, ARRDC2, C19orf25, C12orf42, SLC25A27, DTD2, PDGFRA, IL4I1, TMEM212, OR2A7, DNAI3, CFAP20DC, GIPC2, TPRA1, DUSP8, RSPH4A, LMNTD1, SPMAP2L,
GGACT, BBS9, PYDC1, COX7A2, EFHB, NIM1K, CD248, CRHR1, RUMY3, GRIN3B, CRYBA4, FGF1, SCUBE2, GDPD3, FANCE, GPHA2, EFCC1, NBPF20, FECH, PCSK1, GOLGA8R, GCNT7, PEBP4, RAB6A, ZNF629,
ADAM8, ZBED4, SENP6, MELK, BEGAIN, DENND2D, TFB1M, SLK, NELFA, GABRQ, PPP4R4, MDH2, TAGLN3, LRRC27, TGFA, GAB2, SNX2, CBARP, LUZP2, EMC2, ACP4, GRIK3, ACP1, DNAH6, C14orf39,
DPYD, RORB, PPIF, ADGRB2, APLF, VSNL1, GYS1, ZDHHC1, ARSG, COG8, FGFBP3, POLR2J, ZSWIM6, POLR3C, FXR2, PXDNL, NNT, TMEM70, PAK1IP1, EIF2AK3, HCN4, PHF6, VMAC, TADA2A, LYPLAL1,
YTHDF2, HTT
